Organism: Homo sapiens
Source: Harmonizome dataset Carcinogenome Chemical Perturbation Carcinogenicity Signatures
Set type: small molecule perturbation
Association: gene-small molecule perturbation associations by differential expression of gene following small molecule perturbation
Measurement: gene expression by L1000 assay

Increased expression (21):
ABCC5 PRKCH UBQLN2 EPHB2 AMDHD2 VAV3 VGLL4 LPAR2 RPS6KA1 GPATCH8 PACSIN3 MLLT11 CNPY3 SATB1 LOXL1 CHN1 RRS1 RAB31 PMM2 PSME2 CCNJ

Decreased expression (31):
CCNB1, TRIB3, CNDP2, ST6GALNAC2, HERPUD1, FGFR4, CCNB2, NRIP1, ADI1, LDHD, PCNA, OXA1L, PKIG, ZMIZ1, TCTN1, PPP2R5E, TCEAL4, LYPLA1, TLR4, NUP85, HMGCS1, DNM1L, IDH1, HSD17B11, SNX11,
GNAS, EXT1, PRPF4, NSDHL, AKAP8, GRB2

Gene list: CRCGN009_HEPG2_24H:A03
DMSO perturbation at 24 h in HEPG2 (Carcinogenome)
